Organism: Homo sapiens
Source: Enrichr library LINCS L1000 Chem Pert Consensus Sigs
Set type: genes differentially expressed after treatment with a drug or compound
Resource: https://maayanlab.cloud/sigcom-lincs/#/Download

Up-regulated or higher (245):
ABCC4, ACACA, ACAT2, ACKR1, ACKR3, ACOT7, ADCY1, ADCY3, ADD3, ADO, AGT, AKR1C2, AKR1C3, AKR7A2, AKR7A3, ALDH3A1, ALDOC, ANXA1, APOLD1, ARHGEF40, AUTS2, BDH1, BNIP3, BST2, BUB1,
C2CD2, C7, CALB1, CAMSAP2, CCL21, CCNE1, CCNG1, CCR7, CD34, CD36, CD69, CDCA4, CDH18, CDKN3, CEMIP, CEP68, CETN2, CIAO3, CLCA1, CNN1, CNOT4, COG7, COL15A1, COQ8A, CRTC3,
CRYZL1, CSRP1, CTNNA2, CTTN, CXCL12, CYP2J2, CYTL1, DDX3Y, DEPTOR, DHCR7, DHRS11, DHRS2, DNPEP, DOCK10, EAPP, EFCAB11, EGFL7, EIF1AY, ELN, EPHB2, FABP1, FABP4, FAM162A, FBXO11, FEZ1,
FRZB, G6PD, GALNT3, GLIPR1, GNG11, GPA33, GPR171, GPX2, GRIA2, GRWD1, HAT1, HBB, HILPDA, HK2, HLA-DRA, HMBS, HMGCS2, HOXB7, HSD11B2, HSPG2, IARS2, ID1, IDH1, IDI1, IFI6,
IKZF1, INPP4B, ITM2C, JCHAIN, KANK2, KDM3A, KDM5D, KIF20A, KRT18, KRT20, KYNU, LEFTY1, LGALS3BP, LGR5, LPAR2, LRRC17, LSM8, LXN, MAGEA1, MAGEA12, MAGEA3, MAGEA6, MAP7, MATN2, MECOM,
MEIS1, MICAL2, MICALL2, MSLN, MUC2, MXI1, MXRA7, MYC, MYH11, MYLK, NADSYN1, NAT1, NBL1, NDRG2, NDRG3, NEK2, NID2, NME4, NOTCH3, NR2F1, NRN1, NTRK2, ODC1, OLFM4, OPN3,
PCK1, PEX11A, PEX6, PF4, PFDN4, PFKP, PIP5K1B, PIR, PLA2G2A, PLAT, PLPP1, PLVAP, POU4F1, PPARG, PPBP, PPOX, PPP3CA, PRAME, PRDX4, PRDX6, PRR5, PTGER4, PTPRG, PWP1, PYCR1,
RAMP3, RBM34, RELB, RGS1, RGS10, RNASET2, RNF14, RPL39L, RPP38, RPS4Y1, RRS1, RSAD1, RTP4, RUNX3, SCD, SEMA3C, SERPINE2, SFRP1, SFRP4, SH3YL1, SLC22A5, SLC26A2, SLC26A3, SLC27A2, SLC27A3,
SLC37A4, SLC7A11, SNAI2, SNAP25, SNRK, SORD, SORL1, SOX13, SOX17, SPARCL1, SPINK4, SPP1, SQLE, SRGN, STAP2, STUB1, STXBP6, TARBP1, TBC1D16, TFF1, TFRC, TGFBI, TIMM9, TIMP3, TMEM14A,
TMPRSS4, TRAF3, TSC22D1, TSKU, TSPAN13, TSPAN7, TTC3, UBA7, UGT2B17, UPF2, USP9Y, VCAM1, VSNL1, VWF, WDR3, WT1, XYLT1, ZFP36L2, ZG16, ZYX

Down-regulated or lower (247):
ACADVL, ACSS3, AKIRIN1, ALB, ALDH2, ALOX5AP, AMOTL2, ANXA5, AP1S2, AQP3, ARHGEF10, ARMCX1, ARMCX2, ASCL1, ASRGL1, ATP6V1D, BEX4, BMP2, BTG2, C4BPA, C5AR1, CA2, CAPG, CASP10, CCL13,
CCL18, CCN2, CDKN1A, CHFR, CHI3L1, CHST15, CITED2, COLEC12, COX7A1, CPM, CPVL, CRABP1, CRABP2, CRIP1, CRYAB, CST6, CSTA, CTSH, CX3CL1, CXADR, CXCL14, CXCL9, CYB5R2, CYBA, CYP26B1,
CYP4B1, DAPK1, DCLK1, DEGS1, DKK1, DNMT3A, DOK5, DPP4, DPYD, DSG1, DUSP6, EFHD1, EGR1, EGR3, EIF1AX, EIF4H, ELOVL4, ENC1, EPS8L2, EREG, FAM110B, FARP1, FBLN2, FBP1, FCGRT,
FGL1, FGR, FLRT3, FMOD, FN1, FPR1, FST, FXYD2, GABARAPL1, GABRP, GADD45B, GALNT6, GAS1, GLS, GPC4, GPX3, GSPT2, GTPBP8, GULP1, HELLS, HERPUD1, HOXB2, HP, HSD17B6, HSPA8,
HSPH1, IDO1, IFI30, ITGB2, KCNJ2, KDELR3, KDM6A, KLK5, KRT1, KRT10, KRT14, KRT15, KRT17, KRT2, KRT23, KRT5, KRT6A, LAMA2, LAMP3, LAT2, LIMCH1, LTF, LY6D, LYN, LYPD3,
MAFB, MAOB, MAP3K8, MBP, MFHAS1, MKNK2, MLPH, MME, MMP7, MOXD1, MSN, MT1E, MT1G, MT1H, MYO6, MZB1, NAPA, NDN, NEBL, NES, NFAT5, NFATC3, NINJ1, NKX2-1, NPTX2,
OXA1L, P4HTM, PAPSS2, PBX3, PCNA, PCSK1N, PDZK1IP1, PEG3, PELI1, PGC, PKIA, PLAAT3, PLBD1, PLIN2, PLK2, PLS1, PNMA8A, POLR2L, PPFIBP2, PPL, PPP2R3A, PRDX1, PROM1, PTPN13, PTPRN2,
PUDP, RASGRP1, RASSF2, RBBP8, RBM47, RBP4, RBPJ, RETREG1, RFTN1, RGCC, RIOK3, RNASE1, RRAGC, RRAGD, RUFY3, S100A12, S100A7, S100A9, SAT1, SCGB1D2, SCGB2A1, SCGB2A2, SCPEP1, SEL1L3, SERPINA3,
SERPINB4, SERPINF1, SFTPB, SFTPD, SGCB, SLC11A1, SLC1A1, SLC34A2, SLC35G2, SLC43A3, SLIT2, SMC1A, SMCO4, SPAG9, SPIN1, SPINK5, SPRR1B, SSBP2, STK26, STS, STX3, SWAP70, TACSTD2, TF, TFPI,
TIMP1, TLR4, TMC5, TMEM45A, TMSB15A, TNFAIP6, TNFSF13, TOX3, TRAPPC3, TSPAN1, TTC39A, TUBB2A, TUBB2B, UBA1, UBE2D1, USP9X, VCAN, VIM, VNN1, WIF1, YBX3, YME1L1

Set: Isosilybin-A
